# Flurbiprofen-10 mg/kg in CMC-Rat-Kidney-5d

Organism: Rattus norvegicus
Source: Enrichr library DrugMatrix
Set type: genes differentially expressed in rat or human cells and tissues after a compound
Resource: https://ntp.niehs.nih.gov/drugmatrix/

Up-regulated or higher (343):
Abcb6 Acaa1b Acaa2 Acadl Acads Acp5 Acss2 Acy1 Adam15 Adora3 Adsl Aif1 Aifm1 Akap17a Alad Alas2 Anapc15 Anapc4 Anpep Ap2m1 Apcs Apoe Araf Arid2 Arrb2
As3mt Asb8 Aspg Atp13a1 Atp1b1 Atp5mc1 Atp5mf Atp6v0b Atp6v1c1 Babam1 Banf1 Bnip3l Bola1 Bsg Bud31 C13h1orf115 C1qa C1qb C1qc C7h8orf82 Ca2 Calml4 Capg Carhsp1 Ccdc22
Ccl6 Cd74 Cdip1 Chchd3 Chst10 Cisd3 Clns1a Clybl Cmbl Cnppd1 Cog2 Cope Cops4 Copz1 Coq7 Cox14 Cox19 Crat Ctsf Ctsl Cuta Cyp2e1 Ddx24 Decr1 Defb1
Dhrs11 Diaph1 Dis3l Dnajc15 Dnlz Dnpep Dpp7 Dync1li2 Eci3 Edf1 Eef1b2 Eef2 Eif3g Eif3h Eif4a1 Ephx2 Eps8 Erp29 Espn Etfb Ethe1 Exosc4 Exosc5 Ezr Fahd2a
Fbxo9 Fbxw5 Fcgrt Fibp Flna Fmnl3 Folr1 Fst Ftcd Fuca1 Fxyd2 G3bp2 Gadd45gip1 Galnt2 Gbe1 Gchfr Gda Ggh Glod5 Glyatl2 Gng13 Gnmt Gpx3 Gss Gsta2
Gstp1 Haao Hexa Hmga2 Hrg Hspa8 Ibsp Igfbp5 Inhbe Ip6k1 Isyna1 Itpa Jtb Kcna2 Khk Kmt2b Lamp1 Laptm4b Lcn2 Ldha Ldhb Ldhd Lhpp Lman1 LOC100125365
Ltap1 Macrod1 Man2c1 Manbal Mbd3 Mcrip2 Med1 Med25 Mif Mpnd Mpp1 Mpst Mrpl16 Mrpl27 Mrpl28 Mrpl30 Mrpl42 Mrps12 Mrps23 Mrps31 Mrps33 Mrps35 Msl2 Msrb1 Mtarc2
Naxd Naxe Ncbp1 Ncoa1 Ndufa10l1 Ndufa3 Ndufa5 Ndufb5 Ndufb7 Ndufb8 Ndufs7 Nedd8 Nfib Nit1 Nlgn2 Nme2 Nme3 Nomo1 Nop53 Npc2 Nr1h3 Nsmce1 Ntmt1 Nudt16l1 Odc1
Oplah Os9 Osgin1 Oxa1l Pacc1 Palm2akap2 Park7 Paxx Pbld1 Pccb Pcolce Pdrg1 Pecr Pfdn1 Pgam1 Pgap2 Pgcka1 Pgls Pitpnb Pkp2 Plbd2 Plcg1 Pmpca Pmvk Popdc2
Ppie Ppp1ca Ppp1r1a Prodh2 Prph Prxl2b Psat1 Psma4 Psma6 Psmb10 Psmb3 Psmb4 Psmb7 Psmc1 Psmc2 Psmc4 Psmd2 Psmd4 Psme1 Ptcd3 PTHR1 Pts Rab17 Rarres2 Rbbp7
Rbis Rbp1 Ren Rfc1 RGD1561181 RGD1564906 Rhcg Rhobtb2 Rhog Rnaset2 Rnpep Rpl10a Rpl12 Rpl21 Rpl23 Rpl29 Rpl32 Rpl39 Rps10 Rps11 Rps15 Rps17 Rps19 Rps3a Rps6
Rps8 Rpsa S100a13 S100a4 S100a9 Samm50 Sars1 Sat2 Scnm1 Sert1 Sertad1 Sgta Slc17a5 Slc22a1 Slc22a18 Slc25a45 Slc6a18 Smad5 Sod1 Son Spp2 Src Srrm2 St3gal6 Stard10
Stx5 Swi5 Tacr1 Tagln2 Taldo1 Tcea3 Tff3 Tgm2 Tgoln2 Thap3 Thnsl2 Timm10b Timm13 Tln1 Tmed9 Tmem134 Tmem176a Tmem214 Tmem223 Tnip1 Tpm2 Trak1 Trappc1 Trappc5 Tsc22d4
Tst Ttc1 Tubb4b Tyrobp Uap1l1 Ubxn6 Uqcc2 Uqcrh Urod Use1 Usp3 Vps51 Wbp1l Wdfy1 Wfdc2 Xpo7 Xylb Zfp219

Down-regulated or lower (257):
Atp5pb, Pttg1ip, Anp32e, Sdcbp, Slco1a1, Myh9, C1qbp, Sc5d, Ctbp1, Fbxl5, Mpc1, Ppp2r1b, Pah, Canx, Tram1, Minpp1, Snw1, Cpeb4, Anxa1, Dnaja2, Snx5, Cstb, Fmo1, Golga7, Ak3,
Col4a5, Gclc, Dio1, Ces1c, Cd63, UGT1A6, Slc25a3, Ythdf3, Agxt2, Hsd11b2, Sdhd, Cela1, Pcbp1, Umod, Cdc50a, Ankrd13c, Pnp, Mcee, Ccdc47, Tpt1, Manba, Rnf5, Nid2, Id3, Herpud1,
Cdc42, Zfp36l2, Crtap, Kgd4, Sccpdh, Bcap31, Txnip, Snx6, Gc, Pyroxd2, Ube2b, Crym, Kiaa1191, Rraga, Nek7, Coa5, Rhot1, LOC103690178, Slc37a4, Tmed2, Ndrg1, Mrfap1, Dlat, Gdi2, Selenof,
Uqcrc2, Tmem14c, Cltc, Hipk1, Galnt11, Pole4, Npm1, Sptbn1, Calm2, Pgrmc1, Arf4, Pawr, Anxa5, Fbp1, Etnk1, Aadat, Pgk1, Perp, Ugdh, Dhtkd1, Ddc, Cfl1, Nnt, Cyb5a, Gadd45a,
Atp5mc2, Fahd1, Slc27a2, Ubqln1, Lactb2, G0s2, Serp1, Aspa, Adi1, Cth, Thada, Prdx2, Me1, Btf3, Vps29, Msmo1, Cltrn, Lamtor1, Tceal9, Acsm2, Bzw1, Dynll1, Scoc, Tspan3, Pnrc2,
Hao2, P4hb, Slc25a10, Srsf11, Copa, Cycs, Rheb, Mccc1, Maf1, H1f0, Igfbp3, Rnls, Hnrnpk, Mtch2, Acox1, Sub1, Nudt4, Furin, Iah1, Cdo1, Mrpl53, Ppp1cb, Smim14, Calb1, Acadm,
Acta2, Spcs3, Lrpap1, Hnmt, Prps1, Tsc22d1, Smim7, Tjp1, Mat2b, Phb2, Hspe1, Cpq, Atp5f1a, Txn1, Rnf10, Timm23, Rab11b, Selenop, C17h6orf62-ps1, Igsf11, Hp1bp3, Hsbp1, LOC690109, Hibadh, Atp5mc3,
Snx3, Enpep, Slc3a1, Slc38a2, Echs1, Gatm, Degs1, Dstn, Ahcy, Rhoa, Cggbp1, Clp1, Mal2, Ccni, Srsf5, Sult1c2a, Rfk, Ywhah, Ciapin1, Calm3, Nit2, Ivns1abp, Gsta3, Cxcl12, Auh,
Stard7, Ndel1, Fmo3, Psma2, Lrp2, Nedd4, Wls, Acsl4, Cox5a, Cmpk1, Pdia3, Psma1, Gclm, Adss2, Egf, Ndufb11, Atp6v1a, Marchf6, Zfp36l1, Chpt1, Vdac2, Btbd1, Atp6ap2, Abhd14b, Aldh6a1,
Bkgd, Uso1, Fbln5, Fth1, Tpm4, Tmlhe, Fbxw11, Eif5, Cisd1, Higd2a, Pck1, Arl6, Pnrc1, Rbm39, Lamp2, Tm9sf2, Fat1, Rida, Cs, Prdx1, Plac8, Dek, Hadh, Epcam, G6pc1,
Sypl1, Ppp1cc, Sostdc1, Gstt3, Dusp7, Tmed7, Plekhb2
